Organism: Homo sapiens
Source: Enrichr library LINCS L1000 Chem Pert
Set type: genes differentially expressed after treatment with a drug or compound
Resource: https://clue.io/

Up-regulated or higher (144):
ABCG1, ABHD4, ABLIM1, ACKR3, ADIRF, AHNAK, AHNAK2, AKR1C1, AKR1C2, AKR1C3, ALCAM, ALDH3A2, ANXA4, AOPEP, ARHGEF3, ATP2B4, BLVRB, BST2, BTG1, BTG2, C1R, C1S, C3, CAPN1, CARMIL1,
CBLB, CCN5, CCNG2, CDH1, CDKN1C, CELF2, CFB, CFD, CLIC5, CLU, CRYAB, CSTA, CTSD, CYP4B1, DCN, DDR1, DEPP1, DNAJB2, DNAJC6, DSP, EFNA1, EPHX1, F11R, F13A1, FAM13B,
FBLN1, FBLN2, FGF9, FXYD3, GAA, GLUL, GPNMB, GSE1, GSN, H2AC6, H2BC12, HCAR3, HLA-E, HPGD, HSPB8, ID3, IFI27, IFI6, IFITM1, IL18, IL1B, ISG15, ITGB4, KDM3A, KRT19,
KRT6A, KRT8, LAMP2, LGALS3BP, MAF, MAGED2, MAOA, MFAP5, MME, MTSS1, MUC1, MVP, MXRA5, MYL9, NDRG1, NUPR1, OPLAH, ORAI3, PBXIP1, PDCD4, PDLIM1, PIK3C2B, PINK1, PLEKHB1, PPL,
PRSS8, PTGES, PTGIS, PYCARD, QPRT, RAB40B, RABAC1, RASSF2, RETREG1, S100A14, S100A4, SCGB1A1, SCNN1A, SELENOP, SERPINA3, SERPINF1, SH3YL1, SLC2A1, SLC6A8, SOD2, SORBS1, SOX4, SPINT1, SPINT2, STC2,
SULF1, SULT1A1, SYBU, SYNE2, TAPBP, TCEAL4, TM7SF2, TPM1, TRIM16, TRIM22, TRIM29, TSC22D3, TXNIP, UCP2, VAMP8, VAV3, WBP1L, YPEL5, ZSCAN31

Down-regulated or lower (174):
AKT3, ANP32E, ANPEP, APOBEC3B, ASF1B, ASPH, ASPM, ATAD2, AURKA, AURKB, BCHE, BIRC5, BMP2, BRCA1, BUB1, CCN1, CCNA2, CCNB1, CCNB2, CCND1, CCNF, CDC20, CDC25A, CDC45, CDC6,
CDCA3, CDK1, CDKN3, CENPA, CENPF, CENPN, CENPU, CEP55, CKS1B, CKS2, COTL1, CSE1L, CXCL1, CXCL8, CXCL9, DBF4, DEPDC1, DLGAP5, DONSON, DTL, DUSP2, DUSP4, DUSP6, EFHD2, EGR1,
EGR3, EIF4EBP1, ELANE, ESPL1, ETV1, ETV5, EXO1, FANCI, FBXO5, FEN1, FGFR3, FOSL1, FOXM1, GAL, GINS1, GINS2, GTSE1, H4C3, HBEGF, HJURP, HMGA2, HMGB2, HMMR, IER3, IGF2BP3,
IL13RA2, JMJD6, KIF11, KIF14, KIF18B, KIF20A, KIF4A, LBR, LIF, LIG1, LMNB1, MAD2L1, MALL, MCM10, MCM2, MCM3, MCM4, MCM5, MCM6, MCM7, MELK, MMP9, MYBL2, NAV3, NCAPG,
NCAPG2, NDC80, NEIL3, NEK2, NETO2, NFIB, NT5E, PARP2, PBK, PCLAF, PDE4B, PHGDH, PHLDA1, PHLDA2, PLAT, PLK1, POLE2, POLR3G, PRC1, PRIM1, PRKD3, PRPF4, PRSS3, PTTG1, RACGAP1,
RAD51AP1, RANBP1, RFC2, RFC3, RFC4, RFC5, RPS11, RRM2, S100A12, SFRP1, SH2B3, SHCBP1, SLC20A1, SMC2, SMC4, SPAG5, SPARC, SPATS2L, SPC25, SPDL1, SPRY1, SPRY2, SPRY4, SRM, STEAP1,
STX1A, SUV39H1, TACC3, TIPIN, TMEM158, TMEM97, TMPO, TOP2A, TPX2, TRIP13, TROAP, TSPAN4, TTK, TUBB4B, TYMS, UBE2C, UBE2S, UCHL5, UPP1, USP1, VRK1, YKT6, ZWILCH, ZWINT

Gene list: LJP006 MCF10A 24H-PD-0325901-0.04
